Organism: Homo sapiens
Source: Enrichr library Sciplex Drug Perturbation Signatures 2025
Set type: genes differentially expressed after treatment with a drug or compound
Resource: https://jaspar.elixir.no/

Up-regulated or higher (498):
ABCC5, ABHD3, ACACB, ACIN1, ACSL3, ADAMTS19, ADAMTSL3, ADGRG6, ADNP, AFTPH, AHNAK, AKAP10, AKAP9, ALCAM, ANK3, ANKIB1, ANKRD17, ANKRD50, ANLN, APLP2, APOLD1, APP, APPBP2, ARFGEF1, ARFGEF2,
ARHGAP21, ARHGAP35, ARHGAP5, ARIH1, ARL6IP1, ARRB1, ARTN, ASAP1, ASPM, ATF7IP2, ATOSA, ATP11C, ATP13A3, ATP1B1, ATP2A3, ATP2B1, ATP6AP1, ATP6V1G1, ATP8B1, ATP8B2, ATRX, ATXN7L3B, AURKA, AUTS2, BASP1,
BAZ1B, BAZ2A, BCAS1, BCAS3, BCAS4, BCKDHB, BRD2, BRD4, BRWD1, BRWD3, BST2, CACNB2, CALM1, CALR, CALU, CANX, CAPN8, CBX5, CCDC159, CCDC186, CCDC47, CCDC91, CCNI, CCT3, CCT4,
CD55, CD59, CDC50A, CDH18, CDK13, CENPF, CEP350, CFDP1, CFLAR, CHD3, CHD4, CHD6, CHPT1, CHURC1, CKAP5, CLTC, CLU, CMBL, COPA, COPE, COPG1, CORO1B, CPEB2, CPLANE1, CPNE3,
CREBBP, CSDE1, CST3, CTNNA3, CTNND2, CYB561, CYFIP2, DAG1, DCAF11, DCAF5, DCAF7, DCBLD2, DCDC2, DHCR24, DHCR7, DHDDS, DIPK2A, DNAJA1, DNASE1, DRAM1, DSCAM, DSG2, DSPP, DST, DSTN,
DSTYK, EEIG2, EFCAB14, EIF2AK3, EIF3H, EIF4B, EIF4G1, ELAPOR1, EML5, ENSA, EPB41L5, EPHA6, ERBB3, ERC1, ERC2, ERLEC1, ERMP1, FAF2, FAM107B, FAM174B, FAR1, FDFT1, FER, FGF12, FGF13,
FGFR2, FHIT, FKBP4, FLNA, FOSL2, FOXJ3, FOXP1, FREM2, FXR1, FZD6, GAN, GANAB, GLCCI1, GLG1, GLYR1, GNAI2, GNAS, GOLGA2, GOLGB1, GPBP1, GRB14, GRB2, GREB1L, GSTM3, GTPBP4,
H2AC6, H2BC5, H2BC8, H3C4, HACD3, HADHA, HCFC1, HDGF, HDLBP, HEATR5A, HECTD4, HELZ, HERC4, HIPK2, HLA-E, HMGB1, HMGCR, HMGCS1, HNRNPK, HNRNPUL1, HP1BP3, HS6ST1, HSP90AA1, HSP90AB1, HSP90B1,
HSPA1A, HSPA1B, HSPA4, HSPA8, HSPA9, HSPD1, HSPH1, HUWE1, IDI1, IFI6, IGDCC3, IL13RA1, IL6ST, IQGAP1, IRS1, ITPR2, KANTR, KAT2B, KDELR1, KDM5A, KDM5B, KIAA0319L, KIF14, KITLG, KLHL36,
KMT2A, KMT2C, KPNA2, KPNA6, KPNB1, LARP4B, LDLR, LIMA1, LLGL2, LMBR1, LMNA, LNPEP, LNX1, LPGAT1, LRBA, LRCH3, LRPPRC, LRRC58, LRRFIP1, LTBP1, LYN, LYPD6B, MAP3K3, MAPK10, MAPK3,
MAVS, MBOAT7, MBTPS1, MCCC2, MDGA2, MDM2, MED13, MED13L, METTL16, MIB1, MICU2, MKNK2, MMAB, MON2, MORF4L2, MPP7, MTA3, MTDH, MTMR4, MTPN, MTUS1, MXD4, MYLIP, MYO5C, MYOF,
N4BP2, N4BP2L2, NAALADL2, NBEA, NCAM2, NCOR1, NFAT5, NHSL2, NIPBL, NR3C1, NRAS, NRG3, NT5C2, NUCB2, NUCKS1, NUFIP2, NUMA1, OGA, OS9, P2RX4, PAN3, PANK3, PAPOLA, PAPSS2, PARD3B,
PAWR, PCDH10, PCDH7, PCYOX1, PDCD4, PDE3B, PDE4D, PDLIM5, PDPR, PERP, PHACTR2, PHF21A, PHF3, PICALM, PIK3C2A, PIK3R3, PNRC1, PPM1D, PPM1K, PPP2R3A, PPP2R3C, PPT1, PREX1, PRKAR1A, PRKG1,
PRPF3, PRR11, PRRC2B, PRRC2C, PSMD2, PSMD6, PTEN, PTK2, PTPN13, PTPRF, PUM1, PUM2, QPRT, RAB14, RAD23B, RANBP9, RAPH1, RBL2, RBM47, RBM6, RC3H1, REPS1, RNF11, RNF115, RNF216,
RO60, ROBO1, ROCK1, ROCK2, RPL10A, RPL15, RPL18, RPL29, RPL30, RPL7A, RPLP0, RPS18, RPS6KA2, RPS6KB1, RRM2B, RSRP1, RXRA, SCARB2, SCD, SDC4, SEC16A, SEC23A, SEC23IP, SEC24C, SEC31A,
SECISBP2L, SEL1L, SENP5, SEPTIN6, SESN3, SET, SETD5, SETDB1, SEZ6L2, SF3B1, SFPQ, SFTPA2, SGMS1, SGPP1, SGSM2, SH3BP5, SHANK2, SIPA1L1, SLC12A2, SLC26A2, SLC35E1, SLC35F5, SLC38A1, SLC38A2, SLC39A6,
SLC43A2, SLC5A3, SLC7A2, SMARCA5, SMC5, SMIM14, SNRNP200, SON, SOS1, SOS2, SOX2, SPG7, SPPL2A, SQLE, SQSTM1, SRGAP1, SRRM2, SSBP2, SSR1, SSR2, STAG2, STARD10, STARD13, STC2, STIP1,
STK38, STRN3, SVIL, SYNE2, SYNJ2BP, SYT1, TACC2, TAOK3, TAPBP, TAX1BP1, TBL1XR1, TBX2, TCF25, TGOLN2, TIAL1, TM7SF3, TMBIM6, TMEM117, TMEM245, TMEM64, TMEM87A, TMF1, TMPRSS4, TNFSF10, TNKS2,
TNRC6B, TNRC6C, TOB1, TOB2, TOP2A, TP53, TPBG, TPT1, TPX2, TRIM33, TRIM56, TRIP12, TRMT112, TRPM7, TRPS1, TSC1, TTC3, TUG1, TXNIP, TXNRD1, UBC, UBE2H, UBQLN1, UNK, UQCRC2,
USP8, UST, UTRN, VCP, VPS13C, WDR44, WIPF1, XIAP, XRN1, YME1L1, YPEL3, YTHDF1, YWHAZ, YY1, ZDHHC20, ZFC3H1, ZFHX3, ZHX2, ZKSCAN1, ZMYND8, ZNF106, ZNF292, ZNF652

Down-regulated or lower (499):
AKAP13, TET2, RPLP2, ANKRD28, VEZT, STRBP, RBFOX2, NCOR2, CUX1, WNK1, HECW2, GATAD2B, NCS1, ARHGAP26, STARD7, MAP7, UBE2D2, RMND1, RGS3, CMSS1, ETF1, KANK2, TOP6BL, ANO6, ARSG,
MRTFA, MYO1E, PRC1, P3H4, LARGE1, NSMCE2, MYL6, SEPTIN9, MRC2, LPP, PLOD2, FMN1, SLC16A6, HNRNPF, VKORC1, ESR1, TRAPPC9, EPS15L1, RPL35, RNF168, SYMPK, FZR1, N4BP3, GPRC5A, KRT18,
PARD6B, DLC1, TGFB2, ABTB2, JARID2, CAMK1D, COX7A2, VPS72, RPRD2, UBE2G2, POTEF, CACNG4, NEMF, IGFBP4, IMMP2L, RNASE12, PPM1E, CHD9, FCHSD2, HIF1A, TOP1, PFKFB3, HNRNPU, GSE1, SATB2,
SPIDR, GTF2I, MYL12A, FOXO3, KRT80, CRKL, CEP128, GNA14, DNAJC22, NR6A1, NCOA3, YAP1, TRIM37, DNPEP, ZNRF1, GREB1, MUC16, CLASP1, CALCR, BLM, NTN1, KRT19, FOCAD, ERBIN, SNRPD2,
PRKCH, RAD51B, RASAL2, PA2G4, RNGTT, MTHFD1L, CELSR1, PHF14, NFATC2IP, HS3ST3A1, MDM4, TBC1D16, CNKSR3, NALF1, MAP4K3, CENPP, DDAH1, SUPT3H, RHEB, EIF2S1, POLA1, DAAM1, EPB41L1, ATG7, NR2F2,
BMP7, TNRC18, AKAP1, TTC28, GNAQ, RNF213, ATXN7, MALRD1, CPSF3, VCL, SACK1B, AREG, THBS1, BICRAL, PTMA, ATP5F1E, LRIF1, CAMKMT, MAST4, GABPB2, ZNF609, AOPEP, RBL1, CFAP44, RPS6KA5,
WWOX, DIDO1, PTPRK, PRKDC, GPR137C, P4HB, SCD5, EXOC6B, PPP1R14B, FUT8, PPCDC, IGF1R, RABL6, SMAD3, APBB2, MTMR3, SERPINA3, CCDC7, CXXC5, ATAD2B, SFXN2, HELLS, TSEN2, CYP1B1, TBCK,
WDR4, THSD4, RUNX1, CNNM2, CCSER1, DNAH14, SASH1, RBPMS, GATA3, FAM222B, PBX3, PFN1, GMDS, CTSD, WWC1, DOCK4, SKIL, RANBP17, CYRIB, NHS, NHSL1, TRIO, XBP1, TCF7L2, CDK17,
USP32, STK39, PCNT, RAI1, CDCA4, EVL, PLCB1, CBX4, NEBL, SYT12, FAM168A, AGAP1, GALNT6, SIPA1L3, MRPS34, NARS2, CHLSN, ASH1L, DGKH, USP37, SLC39A11, GAPDH, MAPKAP1, SUPT16H, COL18A1,
CD151, MACF1, MAP3K20, PBX1, MGAT5, DENND1A, KAT6B, TPM4, CYBA, PLXDC2, SLC24A3, BARD1, CEMIP2, EIF5AL1, SH3GLB2, DTNB, TJP1, MARK3, INPP4B, PLIN4, SARS2, ITFG1, SLC1A5, RBPJ, ZBTB35,
OPA3, FNDC3B, UGDH, SIDT1, TBC1D5, CLDN3, OSBPL10, EXT1, RMND5B, CA4, FANCI, TANC2, MYL12B, TUBB, PSMA7, MBTD1, MED12L, APRT, CA12, SPTSSB, ZSWIM6, FBXO34, GATAD2A, SRPK2, MGLL,
RSU1, CBFA2T3, INPP5F, ADCY9, MTHFD1, AMZ1, TTL, BRIP1, AK1, NRCAM, PPIA, EMP2, PPM1G, TIAM1, UBE3C, MAPT, SMYD3, PDXK, PPP2R5E, CLDN7, TAF3, SBF2, MCM7, PACS1, ATP9A,
MBNL1, SH3D19, EHBP1, HIVEP3, E2F3, DTNA, SPRED2, IGFBP5, METTL8, PCCA, SIL1, RPLP1, IFI27, PCSK6, ABR, NME1, INVS, SPG11, SHISA9, POLR2A, TMCC1, EPHA4, LOC112694756, KPNA3, CUEDC1,
KAZN, POLE, CDK5RAP2, VKORC1L1, GNPDA1, MAP3K1, SCUBE2, ZSWIM5, DOCK1, ERO1A, DDX6, UBL4A, TPI1, TMPO, DPH6, MASTL, NCAPG2, UBB, MSH2, TUBGCP5, PCNX2, NECTIN2, MREG, NSD2, TAF2,
TUBD1, MACROD2, SEMA3C, NXNL2, REEP5, PCLO, ENO1, MYBL2, CD63, RHPN2, NRDC, PCED1B, ATAD2, ADIPOR2, RBM3, RPN2, RAB31, H2AJ, WDHD1, RFWD3, TMEM120B, EPB41, TUBA1B, H2AX, GLI3,
ELOF1, FOXO1, PRKCE, SULF2, BMPR2, SKA2, DNAJC1, PTPRE, OSBPL1A, HDGFL3, PUS7, RPL23A, MKI67, MGMT, H1-10, GINS1, CDV3, BRCA1, EYA2, MYH14, TOM1L2, COL4A5, CBR4, RASA2, NRP1,
RNF150, SLC25A5, PLEKHA7, VPS13B, KHDC4, CAMSAP2, CHCHD3, RTN4, JMJD1C, MAML3, ARL15, SRGAP2, ERBB4, RAD9A, SSH2, VMP1, TPM3, KLF6, SCAI, SYTL2, RAP1B, ITCH, PCLAF, ODF2, BAZ1A,
R3HDM2, LARP1, ATP1A4, POU2F1, ZNRF3, TMEM164, SPSB1, RPS17, WWP1, KANSL1, DCLK1, SHISA5, TMEM178B, ABL1, SMG6, TBC1D9, MCM4, RCOR1, MGP, POLA2, PRKCA, KRT8, BRI3BP, RDX, LIN9,
RPS19, HSPB1, DHTKD1, TFF1, SMURF1, GFRA1, BRCA2, DUSP16, EZH2, S100A10, MYO1D, SLC25A25, PITPNC1, THADA, TPD52L1, SNX29, GRHL2, RASSF3, CCND1, KIAA1671, SLCO3A1, SND1, LRIG1, KLHDC10, ACTG1,
BSG, LDLRAD4, CPA6, RRM2, ZNF217, FLNB, SCARB1, SAPCD2, SLC4A7, LDLRAD3, ABHD2, COL5A1, RPL6, ENOSF1, NOP58, TPD52, TMEM150C, B4GALT1, ELP2, DNMBP, NRIP1, PDE7A, PMEPA1, CTCF

Gene list: MCF7 LUMINESPIB 1ΜM 24H
